Organism: Mus musculus
Source: Enrichr library HDSigDB Mouse 2021
Set type: gene signatures collected for Huntington's disease research
Resource: https://www.hdinhd.org/

Genes (115):
Abca1 Aebp1 Ankrd13a Ankrd44 Apobec1 Apod Apoe Arpc1b C1qa C1qb C1qc C3 C3ar1 C4b Capg Casp3 Ccl3 Cd109 Cd14 Cd180 Cd22 Cd37 Cd48 Cd52 Cd68
Cd74 Cd82 Cd84 Cd86 Cd9 Cdkn1c Cirbp Clec7a Creb5 Csf1r Csf2rb2 Csf3r Cst7 Ctsc Ctsd Ctsh Ctss Ctsz Cx3cr1 Cxcl16 Cybb Cyth4 Dock2 Fcer1g Fcgr2b
Flnc Gfap Gpnmb Grn Hexb Hrk Igsf10 Inpp5d Irf8 Itgam Itgax Itgb2l Jun Lag3 Laptm5 Lcn2 Lenep Lgals3 Lgals3bp Lhfpl2 Lpl Ly86 Ly9 Man2b1 Mitf
Mmp12 Myo1f Ncf2 Nckap1l Nek6 Ngfr Nnt Nphp1 Olfml3 Osmr P2ry6 Pdpn Pfpl Pik3cd Plau Pld4 Plek Polr2a Postn Ptpn6 Ptprc Rasal3 S1pr3 Sh2d3c Slc11a1
Slc43a3 Slc44a5 Sox4 Spata13 Spi1 Syngr2 Tapbp Tent5c Tgfbr1 Tlr7 Trem2 Tyrobp Unc93b1 Xkr4 Zkscan2

Gene set: Genes Up-Regulated In Cerebellum Of 29 Week Old fxSCA7 92Q Mice Vs WT GSE139090
Study: GSE139090
